Organism: Homo sapiens
Source: Enrichr library LINCS L1000 Chem Pert
Set type: genes differentially expressed after treatment with a drug or compound
Resource: https://clue.io/

Up-regulated or higher (133):
- FOSB (FosB proto-oncogene, AP-1 transcription factor subunit)
- CREBL2 (cAMP responsive element binding protein like 2)
- MXI1 (MAX interactor 1, dimerization protein)
- SPINK2 (serine peptidase inhibitor Kazal type 2)
- MTMR11 (myotubularin related protein 11)
- ZNF91 (zinc finger protein 91)
- EIF2S3 (eukaryotic translation initiation factor 2 subunit gamma)
- ATM (ATM serine/threonine kinase)
- NPC1 (NPC intracellular cholesterol transporter 1)
- ABCA1 (ATP binding cassette subfamily A member 1)
- SNHG32 (small nucleolar RNA host gene 32)
- EGFR (epidermal growth factor receptor)
- NPM1 (nucleophosmin 1)
- KLF6 (KLF transcription factor 6)
- LGALS3 (galectin 3)
- IKBKE (inhibitor of nuclear factor kappa B kinase subunit epsilon)
- IMPDH2 (inosine monophosphate dehydrogenase 2)
- PDGFC (platelet derived growth factor C)
- RSRP1 (arginine and serine rich protein 1)
- PGLS (6-phosphogluconolactonase)
- SERPINE1 (serpin family E member 1)
- VDAC1 (voltage dependent anion channel 1)
- FOXN3 (forkhead box N3)
- H2AC6 (H2A clustered histone 6)
- PDZD2 (PDZ domain containing 2)
- CPQ (carboxypeptidase Q)
- MNT (MAX network transcriptional repressor)
- MAF (MAF bZIP transcription factor)
- ZBTB38 (zinc finger and BTB domain containing 38)
- IGFBP7 (insulin like growth factor binding protein 7)
- SPATA20 (spermatogenesis associated 20)
- GOLGA8H (golgin A8 family member H)
- MSRA (methionine sulfoxide reductase A)
- TNIP1 (TNFAIP3 interacting protein 1)
- MINDY1 (MINDY lysine 48 deubiquitinase 1)
- ZKSCAN1 (zinc finger with KRAB and SCAN domains 1)
- IRS2 (insulin receptor substrate 2)
- CEP57 (centrosomal protein 57)
- OGT (O-linked N-acetylglucosamine (GlcNAc) transferase)
- GOLGA8A (golgin A8 family member A)
- IDS (iduronate 2-sulfatase)
- EIF3E (eukaryotic translation initiation factor 3 subunit E)
- SP110 (SP110 nuclear body protein)
- NSA2 (NSA2 ribosome biogenesis factor)
- IL18 (interleukin 18)
- DUSP4 (dual specificity phosphatase 4)
- BTF3 (basic transcription factor 3)
- RELB (RELB proto-oncogene, NF-kB subunit)
- NBEA (neurobeachin)
- GOLGA8B (golgin A8 family member B)
- HEBP1 (heme binding protein 1)
- TRAPPC6A (trafficking protein particle complex subunit 6A)
- BEX1 (brain expressed X-linked 1)
- GPR137B (G protein-coupled receptor 137B)
- ZNF277 (zinc finger protein 277)
- NT5E (5'-nucleotidase ecto)
- LDOC1 (LDOC1 regulator of NFKB signaling)
- PYCARD (PYD and CARD domain containing)
- QPCT (glutaminyl-peptide cyclotransferase)
- SEMA3C (semaphorin 3C)
- RPL31 (ribosomal protein L31)
- OPTN (optineurin)
- MAFF (MAF bZIP transcription factor F)
- CAMLG (calcium modulating ligand)
- SCAMP1 (secretory carrier membrane protein 1)
- MET (MET proto-oncogene, receptor tyrosine kinase)
- CFLAR (CASP8 and FADD like apoptosis regulator)
- LETMD1 (LETM1 domain containing 1)
- IFI6 (interferon alpha inducible protein 6)
- CSNK2A2 (casein kinase 2 alpha 2)
- NOP53 (NOP53 ribosome biogenesis factor)
- NPIPB3 (nuclear pore complex interacting protein family member B3)
- KCNMA1 (potassium calcium-activated channel subfamily M alpha 1)
- CTSB (cathepsin B)
- EGR2 (early growth response 2)
- TIMP1 (TIMP metallopeptidase inhibitor 1)
- IFITM1 (interferon induced transmembrane protein 1)
- SLC67A1 (solute carrier family 67 member 1)
- DKK3 (dickkopf Wnt signaling pathway inhibitor 3)
- DUSP5 (dual specificity phosphatase 5)
- CCNG2 (cyclin G2)
- ISG15 (ISG15 ubiquitin like modifier)
- RSL1D1 (ribosomal L1 domain containing 1)
- PTPRO (protein tyrosine phosphatase receptor type O)
- TBCA (tubulin folding cofactor A)
- TPCN1 (two pore segment channel 1)
- EIF3H (eukaryotic translation initiation factor 3 subunit H)
- STK10 (serine/threonine kinase 10)
- AHNAK (AHNAK nucleoprotein)
- TXNIP (thioredoxin interacting protein)
- DGLUCY (D-glutamate cyclase)
- TPP1 (tripeptidyl peptidase 1)
- PLAU (plasminogen activator, urokinase)
- EIF5A (eukaryotic translation initiation factor 5A)
- GAA (alpha glucosidase)
- PAWR (pro-apoptotic WT1 regulator)
- PIK3IP1 (phosphoinositide-3-kinase interacting protein 1)
- LGALS8 (galectin 8)
- PAPSS2 (3'-phosphoadenosine 5'-phosphosulfate synthase 2)
- MAPK13 (mitogen-activated protein kinase 13)
- GDI2 (GDP dissociation inhibitor 2)
- BTG1 (BTG anti-proliferation factor 1)
- PNRC1 (proline rich nuclear receptor coactivator 1)
- CAMK2N1 (calcium/calmodulin dependent protein kinase II inhibitor 1)
- NEDD4L (NEDD4 like E3 ubiquitin protein ligase)
- EIF4B (eukaryotic translation initiation factor 4B)
- GATAD1 (GATA zinc finger domain containing 1)
- VAT1 (vesicle amine transport 1)
- POLR1D (RNA polymerase I and III subunit D)
- ABCC3 (ATP binding cassette subfamily C member 3)
- SELENOP (selenoprotein P)
- SLC35G2 (solute carrier family 35 member G2)
- GSN (gelsolin)
- ETHE1 (ETHE1 persulfide dioxygenase)
- PLPP3 (phospholipid phosphatase 3)
- SAMD4A (sterile alpha motif domain containing 4A)
- KCNJ2 (potassium inwardly rectifying channel subfamily J member 2)
- ZC2HC1A (zinc finger C2HC-type containing 1A)
- PIGP (phosphatidylinositol glycan anchor biosynthesis class P)
- CIRBP (cold inducible RNA binding protein)
- SLC16A6 (solute carrier family 16 member 6)
- CUTA (cutA divalent cation tolerance homolog)
- SPOCK1 (SPARC (osteonectin), cwcv and kazal like domains proteoglycan 1)
- BNIP3L (BCL2 interacting protein 3 like)
- SOX9 (SRY-box transcription factor 9)
- TSPAN31 (tetraspanin 31)
- SLC25A6 (solute carrier family 25 member 6)
- AMIGO2 (adhesion molecule with Ig like domain 2)
- VWA8 (von Willebrand factor A domain containing 8)
- TRIM8 (tripartite motif containing 8)
- GSE1 (Gse1 coiled-coil protein)
- IGBP1 (immunoglobulin binding protein 1)
- MYOF (myoferlin)

Down-regulated or lower (172):
XBP1 RNASEH2A PARPBP LMNB2 DEPDC1 FKBP11 LSM4 MCM6 KIF4A ZWINT SPDL1 CDCA3 SMC4 RAD51AP1 PLAC8 PSPH RAD51C SNRPA1 NCAPG2 ICMT PARP2 RPA3 LUM TOP2A MCAM
TACC3 CENPA TSPAN13 MKI67 BIRC5 CEACAM1 VRK1 LTF PRC1 HAT1 BLM LMNB1 SCGB1D2 FEN1 SCGB2A2 PHGDH CEP55 CDKN3 KIF18B AURKB NAT1 CENPF ECT2 CCNA2 NUSAP1
USP1 E2F8 CDC20 CDK2 PLK4 HJURP ORC6 NEIL3 KIF14 SHCBP1 NDC80 TPX2 BUB1 TK1 MCM5 SMC2 SPC25 CDC6 GTSE1 RFC5 TRIP13 CSRP2 RFC2 KIF20A POLE2
MYCBP CCNF ESPL1 BRCA1 SESN1 NCAPD3 SNRNP25 POLR3K EZH2 CCND3 NTS ATAD2 FGFR4 APOBEC3B PLK1 POLQ AK1 DTL SUV39H1 S100A8 TTK EXO1 MARS1 EMP2 ASF1B
ANP32E MCM3 MCM10 CDC7 DBF4 EIF4EBP1 DHFR NCAPG SPAG5 TCL1A STIL LIG1 SLPI RRM2 DSCC1 IMPA2 MAD2L1 CDC25A AQP3 RAD54B RACGAP1 POLA2 FANCI LBR UBE2C
IGL LRRC59 RFC4 CXCL14 TMPO PSMC3IP FOXM1 CHAF1A FBXO5 PCLAF KIF15 DLGAP5 HMMR YKT6 PSAT1 TIMELESS GINS1 CYCS CENPS OIP5 DNA2 MYBL2 CENPU NCAPH RFC3
TYMS SKP2 CCP110 CENPN GINS3 CIT RAD51 KIF11 TUBG1 CDCA8 ASPM NUDT1 NEK2 PBK MELK KIF23 MCM4 AURKA GINS2 CENPE CKS1B CDK1

Gene list: LJP005 A549 24H-NVP-BEZ235-0.04
